# Felbamate

Organism: Homo sapiens
Source: Enrichr library LINCS L1000 Chem Pert Consensus Sigs
Set type: genes differentially expressed after treatment with a drug or compound
Resource: https://maayanlab.cloud/sigcom-lincs/#/Download

Up-regulated or higher (248):
PCCB, CHI3L1, MTHFD1, ADI1, CHD1L, PSMA1, CCNF, POLE2, EDNRA, ORC1, GYG2, NT5E, MN1, SCGB1A1, CPB2, GBP1, S100A2, NAA15, RFC5, POLR1C, NME1, DSE, CP, UPK1B, VDAC1,
CD44, GGH, PSCA, LGALS1, RTN2, ATP8B1, FEZ1, PSMA6, AMIGO2, B3GALNT1, FGG, PLEK2, SLC26A2, DSCC1, ZNF586, GINS1, PSMA5, GMNN, KIF15, CCNH, AMBP, IFITM1, LYZ, LAPTM5, TLR2,
CNN3, HAL, CNIH1, MRPS30, EIF5, GART, ACSL5, A2M, NAB1, PUDP, EXOSC4, EIF5A, SMYD3, IL20RA, FN1, AQP4, SFTPD, IFI44L, ACP5, TPBG, TNNT1, APBB2, IFIT1, PPP1R3C, ZNF395,
XAF1, ABCG1, RAD54B, MTREX, AHSG, MAP7, SPIN1, SERPING1, CDC42, LYPD1, PALMD, RDX, AKAP1, CKS1B, PDLIM1, MRPL15, PRIM1, LMO2, LYPLA1, SLC14A1, THAP11, TRIB3, ANXA1, USP7, ECM1,
TXNDC9, SERPINF1, CLU, NDC1, ISOC1, KRT18, TSC22D1, PBK, ECHDC1, GZMB, CSE1L, RPA3, NFATC4, C3, PPP2R3C, MMD, ADH5, GSTO1, DHRS2, RHOBTB3, OLR1, ZNF22, BMPR1A, SRSF1, SLC38A1,
DDX1, EML4, ARL5A, DNAAF5, TGFBI, CNPY3, SCARB2, SFTPC, C4BPA, PDLIM3, VWA1, CCT2, SMYD2, COL5A2, CEP57, PCSK6, TIMP1, FCGR2C, GNA15, PSRC1, FGB, GLUL, SLCO1B3, SHC1, TF,
LPL, PARP2, IPO7, SHB, LOXL2, SNRPE, NPIPB3, MYO1B, PCOLCE, SPON1, XRCC5, TEX10, CYP4B1, TTK, CXCL10, SNX10, SNRPG, CCNB1, FGA, GPRC5A, EVI2A, AASDHPPT, ESR1, IFI27, DKC1,
DLGAP5, SLPI, EIF1AX, ZBED2, CEBPA, GSTZ1, HILPDA, ATAD2, CAPRIN1, CCNA2, SPP1, MNAT1, MLLT3, MET, ZNF331, COIL, MPZL2, HACD3, SNX7, SERPINA6, TYROBP, RBMX, PXMP4, ORC3, KIF14,
APOA2, SERPINH1, HOXA5, LMNB1, PCGF3, MRPS16, OAS3, NUP37, HSBP1, TRAPPC3, ID3, FPR3, BCAT1, TLR5, PTK2, UBE2C, OAS1, SCUBE2, CKS2, RGCC, PTK7, COCH, FGFR2, MRPL17, SLC2A10,
SMARCE1, SCGB2A1, ALDH5A1, ISG15, FANCG, FCGR2B, EPHB2, MUC16, SLC39A8, ORM1, APOC1, MAP3K5, RHOT1, AQP1, ARHGDIB, PLA2G4A, MECOM, CPE, MTF2, GINS2, FZD10, SRGN, COL1A2

Down-regulated or lower (242):
FABP4, CLCA1, MME, FAM117A, KLHL24, LAMP1, TBL1X, NRN1, CXCL1, HLA-DRA, CRYAB, AKR1B1, AKAP12, TNC, SH3BP4, CX3CL1, SERPINB2, AGA, ARMCX3, KLF2, PTGER4, HOXB2, SOSTDC1, WDR37, DST,
RNF167, GULP1, ARMCX1, IRS2, CALB1, ROPN1B, ATP8A1, KDM5D, BAMBI, OAT, CITED2, KCNJ16, ACTN4, PRPH, OLFM4, DSP, RIMS3, HMG20B, GPX3, EIF1AY, BIRC3, SULT1C2, ADAMTS1, BMP2, CTSD,
PTPRE, ACADVL, GEM, ADH1B, DEFA5, ACE2, CXCL3, NUSAP1, LSP1, S100A11, CASP10, SI, SMPDL3A, IGFBP5, JAG1, EIF2AK3, MARCKSL1, SOCS1, OSBPL10, IGFBP2, TGFBR2, NEFM, IGLL1, FDXR, SPINT2,
PROM1, SLC3A1, CCN3, IL32, AKR1B10, MAF, JUND, SPINK2, CAPN3, STMN2, HOXC6, ETNK1, CARMIL1, SETBP1, DCLK1, LTBP3, CYP1B1, DDX3Y, TUBB2A, MFAP5, LAMA2, MGAM, AMDHD2, CLCA2, PPP2R3A,
HSPA2, ARHGEF3, ZMAT3, CDKN1C, IGF2R, LTF, IRF2, KAZN, SPINK4, NQO2, KRT16, FAM171A1, LPP, FGF9, HSPG2, RARRES1, ALDOB, SLC38A10, PHYH, ARPP19, ENPEP, POU2AF1, TSPO, SLC6A8, IRF1,
TM4SF20, MAPKAPK2, IMPA2, AOC1, NRCAM, GNAI1, MSRA, REG3A, CDH16, TGFA, CYFIP2, CLIP2, DEPTOR, ISG20, SRPX, TSPYL5, WDTC1, RABAC1, IQGAP2, PRUNE2, LY75, RETREG1, KRT14, TRIB2, MAOA,
LCN2, ANK3, PERP, RUNX3, TFF3, TPD52L1, CST1, TSPAN8, TRAPPC6A, PLAAT4, ATP6V0E2, PLK2, CXCL5, IL2RG, SYT1, SLC44A4, ARGLU1, CAMK2N1, TIPARP, SLC7A1, SLC7A9, CCL2, JUNB, PRKAR2B, CD81,
HMOX1, SORBS2, ASMTL, CST3, PBLD, CCR7, CD74, BCL3, SLIT2, NHERF1, APOD, CHRDL1, CTSA, RPS4Y1, VCAM1, KRT19, NDN, MICU2, HLA-B, SERPINB6, KLF6, ALDH1A1, KCNN2, CXCL14, TARP,
COBL, TRPM4, PTPRM, RELB, PTX3, CBX7, AOX1, SFRP1, PDZK1IP1, P4HB, CCNG2, VAMP1, TFF1, PDK4, REG1A, CST4, FADS3, TCN1, PRKACB, NR3C1, RNF103, MICAL1, QPCT, EPB41L3, PI3,
CYB561, RPS6KA2, ANK2, SCNN1A, OS9, KLF4, LGALS2, CDKN1A, CCL19, TBC1D4, ZMIZ1, WIPI1, CXCL2, F2RL1, MAFB, JMJD6, CXCL6
